# GAL3ST2

Organism: Homo sapiens
Source: Harmonizome dataset LINCS L1000 CMAP CRISPR Knockout Consensus Signatures
Set type: gene perturbation
Association: gene-gene associations by differential expression of gene A following perturbation of gene B
Measurement: gene expression by L1000 assay

Increased expression (249):
FABP7, HOPX, GSTA4, CHI3L1, IKBKE, PTN, PEG3, CD99, FCGBP, S100A7, SPARCL1, CD59, IFITM3, FKBP11, GNAS, CLCA1, TSPAN8, PITX3, NEBL, PNMA2, TTN, TFPI, TMEM38B, IFITM1, CEACAM5,
CLCA4, SLC1A1, PLPP3, SLC26A3, SERPINA3, RAMP1, NVL, MSMO1, MREG, ATP10B, SATB2, CLDN8, IGFBP2, MB, CALML5, ANKS1B, SPINK5, C3, EMP1, GAP43, PTCH1, ANXA6, MYL1, SOX11, ID3,
LCP1, PDHX, PKIA, DLK1, MYBPC1, ADORA2B, ALDH3A2, USP18, APOD, GABRP, ACTA1, CEACAM7, KCNJ2, CXADR, TMEM158, PLA2G2A, BCHE, ADAMDEC1, PDGFRA, S100A10, KRT15, CLDND1, PSMD10, CXCL14, ARPC5,
SINHCAF, TNFAIP6, COLEC12, HNMT, TMEM255A, MUC5B, TNNC1, ACSS3, GSTT1, MAP2K6, CD320, TSPAN6, SLC5A6, SLN, TMPRSS2, NUDT11, LPXN, PADI2, TBC1D31, MUC2, CHI3L2, PLCB1, KLHL41, TEX10, MEN1,
DIRAS3, IFI27, FAR2, TNC, CYB5A, ANG, HAS2, IFITM2, ID4, LGALS4, SELENOP, PLBD1, ACOX2, LAMA4, MYH3, PRKCB, EPHB3, RPIA, VWA8, CKM, RARRES1, RGS4, MMP9, PI3, CLIC5,
SLC35G2, CRABP1, DEFA5, SERPINI1, ACTG2, SPRY2, AQP3, PCCA, CCL20, ALDH3A1, TIMP4, LGR5, SPOCK2, CCNB1IP1, LY6D, CPVL, LGALS13, MAB21L2, SYNM, LCK, AKR1B10, BAMBI, HAND2-AS1, REEP5, DRC9,
S100P, SPINK4, REG3A, FXYD3, SH3BGRL, ARL6IP5, LYN, CREG1, KIFAP3, SMPX, FSTL1, ACTC1, SMAGP, MAGEA3, PECR, CDC20, ACTN2, PRF1, PRKD3, PRKCA, A2M, SKIC8, ARHGEF6, SRC, GPR37,
FAIM2, DEFA6, CNR1, MSRB2, CD69, HSD11B2, PTGDS, NXT2, S100A9, ATF3, CD8A, GNLY, E2F5, CAPN6, MYOT, ATP5F1C, BAG2, SRPX2, GBP2, NDUFA3, CYP1A1, CXCL3, ME1, CGRRF1, CHODL,
PRUNE2, ACSL5, FGF13, MS4A12, NES, SIDT1, REG1B, TCTA, CSRP3, RPL36, ARF1, FERMT2, ODAM, DES, S100A14, NHS, RUBCNL, NAALAD2, GZMB, ALDH5A1, NDN, PKP1, DMAC2L, TGFBR3, UGT2B17,
ABCA8, CTNNA2, SLURP1, SLC35A5, NUCKS1, AKAP12, SRP9, CDH3, F3, DSP, PRMT1, E2F2, RHOA, IFI44L, AQP4, SDC2, MEP1A, EHF, GGH, PPP2R5C, CD52, KRT1, IPO5, CD177

Decreased expression (250):
THBS2, ADGRG6, TXNDC9, CITED2, FGFR3, CPB1, DEFB1, PCNA, NNMT, BGN, ACKR3, ANO1, RRS1, RHOB, MGLL, GPNMB, EZR, CPT1A, CADM1, TACSTD2, CARD10, ARHGAP29, ADIRF, FOSB, PLK2,
ANXA3, UCP2, THBS1, PLEKHM1, ATP2A3, PKP4, ATG2A, CYBA, ADCY9, FADS3, KRT18, ABCC5, VNN1, AQP1, DYRK3, CA2, CCNB1, NXN, LSM5, MYH10, MAMLD1, EIF5A, CCP110, CUX1, CAV2,
MET, SGK1, RRM2, PDP1, CTSA, AFF1, GALNT14, CRIP1, HOXC10, FBLN1, VCAM1, PKD2, PFKFB3, BICC1, ERG, TGFBR2, NEFH, AEBP1, FGD6, AKR1C1, CLDN1, ARMCX1, EPCAM, PLXNC1, BTBD3,
SLC3A1, IRS1, AKR1C3, TPD52L1, LYZ, PLIN2, CTBP2, SLC25A46, ADCY1, SLC6A8, TUFT1, FBXO21, ACAA1, RFC5, PON2, HOXC6, TRIB3, LTBP2, GLA, PXDN, PDE2A, ALDH8A1, PAEP, TOB1, LAMC2,
KCNK3, HGD, SUPV3L1, HECA, MTCL1, LAMA5, COL11A1, PDZK1, ATP8B1, IRAK1, NAV2, IL6ST, LAMA3, PPP2R5E, CDCP1, EIF5B, SIRPA, TMEM131, FANCI, L1CAM, AREG, SPR, BLTP2, SLC25A13, JCAD,
GAS6, RUBCN, COMP, CYP4B1, SEC16A, BCAT2, KLF7, CPA3, SCGN, KIAA0930, ELANE, RAMP3, COBLL1, TPP1, FKBP4, SYNPO, HSPA1A, MFAP3L, ACD, DNAJC6, MICB, HOXB2, RASA4, DEFA4, NR4A2,
VCAN, VAMP8, EEF1A2, RAPGEF5, MFAP5, EOLA1, CCN3, PIP4K2C, TMEM127, ZNF512B, MAP7, EOLA2, TSPYL1, AMOTL2, F5, UBR4, RREB1, SLC30A1, HSPA6, PRG2, BRD4, WFS1, NAA40, LRRC15, HOXB7,
INSR, STEAP3, MACO1, FXYD2, UPK1B, CPD, NHERF1, RRBP1, ALOX5, MRPS2, NAT1, NCOA3, LEPR, ZNF721, SEMA3C, PLAAT3, MAN2A2, FTH1, RBPMS, MYL9, JAG1, PXDC1, MAST4, PRKD2, ESR1,
MDM2, MMP2, CASP10, SFRP4, GAB2, ZW10, ZNF160, NR2F6, DUSP6, NBPF10, FCN3, FSTL3, NPTX1, IQCE, MN1, NPAS2, ISYNA1, ATP2B2, TNFRSF14, SDC1, NIT1, DHRS2, PTHLH, SCAND1, MID1IP1,
SLC22A1, INA, KAZN, TPBG, SMS, HOXB6, TNFAIP1, SULF1, RNASE3, TPSAB1, RHOBTB1, BEX4, TOB2, PTPRK, MAF, MYB, C21orf91, FAM50A, NIBAN1, PIK3R1, DEPTOR, BAG3, RUNX1, FGFR2, MYRF

Link: https://ncbi.nlm.nih.gov/gene/64090
